CPC014 HEPG2 6H-BRD-K52911425-10.0
Homo sapiens, Enrichr library LINCS L1000 Chem Pert

Set type: genes differentially expressed after treatment with a drug or compound
Resource: https://clue.io/

Up-regulated or higher (22):
- ADCY3 (adenylate cyclase 3)
- ASAP2 (ArfGAP with SH3 domain, ankyrin repeat and PH domain 2)
- ATP6V0A1 (ATPase H+ transporting V0 subunit a1)
- BATF (basic leucine zipper ATF-like transcription factor)
- BET1 (Bet1 golgi vesicular membrane trafficking protein)
- BIRC2 (baculoviral IAP repeat containing 2)
- CA14 (carbonic anhydrase 14)
- CACYBP (calcyclin binding protein)
- CLCN7 (Cl-/H+ antiporter 7)
- CLEC4A (C-type lectin domain family 4 member A)
- CLPX (caseinolytic mitochondrial matrix peptidase chaperone subunit X)
- CLTB (clathrin light chain B)
- COL4A3 (collagen type IV alpha 3 chain)
- DSG2 (desmoglein 2)
- EBP (EBP cholestenol delta-isomerase)
- EP400 (E1A binding protein p400)
- GMNN (geminin DNA replication inhibitor)
- KCNQ2 (potassium voltage-gated channel subfamily Q member 2)
- LSM14A (LSM14A mRNA processing body assembly factor)
- MFNG (MFNG O-fucosylpeptide 3-beta-N-acetylglucosaminyltransferase)
- NAXD (NAD(P)HX dehydratase)
- TAX1BP1 (Tax1 binding protein 1)

Down-regulated or lower (16):
- SLC22A1 (solute carrier family 22 member 1)
- SMYD3 (SET and MYND domain containing 3)
- EED (embryonic ectoderm development)
- ARL6IP1 (ARL6 interacting reticulophagy regulator 1)
- POLR1HASP (POLR1H antisense, pseudogene)
- GABRR2 (gamma-aminobutyric acid type A receptor subunit rho2)
- AP1M2 (adaptor related protein complex 1 subunit mu 2)
- NQO2 (N-ribosyldihydronicotinamide:quinone dehydrogenase 2)
- LILRA6 (leukocyte immunoglobulin like receptor A6)
- NREP (neuronal regeneration related protein)
- CASP2 (caspase 2)
- PLXNA1 (plexin A1)
- ASIC2 (acid sensing ion channel subunit 2)
- ZNF839 (zinc finger protein 839)
- FMO2 (flavin containing dimethylaniline monoxygenase 2)
- ZNF84 (zinc finger protein 84)
